# Tosufloxacin

Organism: Homo sapiens
Source: Enrichr library LINCS L1000 Chem Pert Consensus Sigs
Set type: genes differentially expressed after treatment with a drug or compound
Resource: https://maayanlab.cloud/sigcom-lincs/#/Download

Up-regulated or higher (248):
RPRD2, RALGAPA1, CAVIN3, VEGFA, AGTR1, NEFH, NELL2, LRRN3, CNN3, CDC25A, TIMM22, CYREN, SRGN, CYP4B1, NOL11, HSD11B2, CCNA2, MGA, PPM1D, OLFM1, TLK1, HJURP, CAV1, SPP1, GPX7,
FABP6, NEFM, DCLK1, RPF1, MPO, CHEK2, CXCL2, CD320, EDNRA, BTG3, KPNB1, WARS2, SPRR2B, SNW1, PTGER4, GEMIN4, DHX30, PLK1, IMMT, ARMCX2, LSP1, USP13, ARMCX1, CDK17, LPL,
CTCF, FBXO11, CCNB2, ZNF423, ZC3H4, MT1E, LSG1, ARHGDIB, AFG2B, UBE3B, VPS28, AGPAT5, TRA2B, POLR3E, CST7, PPARG, SCUBE2, ZNF7, RNF144A, BCAM, ANK2, CD200, UNC119B, SHROOM2, FHOD1,
ADIRF, FAM86B1, BANP, EFEMP1, KIF22, S100A7, TERF1, CPB1, PNMA1, CCNJ, POLR3B, MSANTD2, ZFP36L2, DPM3, ADNP, BNC2, PYCARD, SUPV3L1, CA12, PDE9A, NUSAP1, EGR1, ELANE, KIF15, GUCA2A,
HMGB2, ASPA, HOXC6, PMCH, PAXIP1, KPNA2, NOLC1, TMEM131, RAB38, SF3B3, ANGPT2, CEACAM1, MICALL1, LTF, FABP5, RGS1, NFE2L1, CNOT4, EML1, GNPTAB, SPRR1B, CHD9, RET, ZNF84, OGFOD1,
TPSB2, METTL1, GPM6B, PIR, SERTAD2, TM4SF1, DNMT3A, APBB2, PRTN3, PTGER2, CCDC86, USP12, HSPG2, BCAT1, MYO5C, NARS2, LRP2, HK2, GRSF1, TGFBR3, PI3, CD93, CRABP2, ANGPTL2, TLK2,
ZNF574, UBE2C, FOXO1, RARA, THBD, THAP11, MOK, CCNF, MFNG, FZD10, RRS1, NVL, ERG, ADGRA3, ACTA2, WDR82, CBR3, FHOD3, NREP, FGFR2, MTMR2, DDX3Y, ESR1, ADGRL4, THSD7A,
CHGB, ARFGEF1, RBM14, PATZ1, CIAPIN1, GRWD1, TRH, PEG10, TENT5A, SRPX, KIF18B, MRPL57, TTLL5, RPS4Y1, BYSL, AHNAK2, RNF139, ODC1, CYTL1, GPI, PCOLCE2, C2CD2, PELI1, RIN3, SPRR3,
PPP2R5E, PALB2, CYP1A1, SNRK, COIL, AURKB, EIF1AY, USP7, PTBP2, NOP56, USP10, ZNF512B, CHRNA3, KCNG1, PDE4D, PFAS, LRRC17, KDM5D, KIF20A, ZNF93, NUP50, UBFD1, PWP1, DDX10, RMND1,
EMX2, IFT81, PSMD11, SPAG5, PDGFC, ICAM1, SMAD1, MCM3, CREBBP, SPINK5, RGCC, SPRR1A, TDG, CENPF, RFC5, PRDM4, POLR2I, FRZB, PAK1, LPAR6, P4HTM, XRCC6, PPP1R17

Down-regulated or lower (248):
TMOD1 AKR1A1 TMEM176A PCDH9 NCF2 SGK1 SEMA5A ABCC3 FPR1 SOX9 IGFBP5 CTSV CFH UGT2B15 CALCOCO1 TAGLN2 TCN1 SERPINE2 LST1 TUBA1A SULT1C2 TFF1 TPD52 AZGP1 CD14
PDE4DIP FCER1A PRDX1 TRIM29 L1CAM FCGR2C SEMA3C GNG10 HLA-DMB TM4SF4 ANXA10 ELF3 KRT17 SERPINB5 MEF2C PEA15 EIF5A CDC14B IGFBP2 PIN1 CRYAB APLP2 RETREG1 OXTR BASP1
TUBB2A MAP7 SERPINB6 OLFM4 ANOS1 SDC4 CST3 LTBP3 CAPG PDGFRA TSPAN13 PLD3 TM9SF3 GUK1 CA2 RARRES1 CD36 AQP9 TNIK VOPP1 NEBL ERGIC2 PRKCZ RNASE6 HMGCS1
RBM34 TXNIP PPIF IRF8 LIMCH1 TCF7 MS4A4A MMP7 MS4A6A HACD1 LDOC1 PLAAT4 GOLT1B TMEM176B TLR4 GPX2 CLEC7A ABAT LAT2 HLA-DOB SLCO1B3 DAP ACP2 ANXA6 WDTC1
IFNGR1 KRT18 ADAM28 ANXA3 DSP RGS2 HMGCS2 NRGN PBX1 PSAP CYBB DKK3 FABP7 ADAP1 DEPP1 TSPAN8 SLC38A1 FGR C5AR1 CYBA KRT23 NUP85 FMO3 LGR5 AGR2
SPINK2 CYP39A1 MBNL2 EFNB2 ZSWIM8 CLDN4 CSF2RB GOLGA8A FHL1 DNAJA3 ME1 VIM RNF130 BAD SH3BGRL GPX1 TNFSF10 VAMP7 NAGK LGMN PLEKHB1 UCHL1 IGSF6 AKR1C3 KRT7
ACAT2 PPBP KRT19 RBM47 RTN3 STK39 FGFR3 ATP9A CAMK2N1 CST1 ZCCHC24 AREG AMIGO2 SEL1L3 DDIT4 SLC7A5 CCNB1 LGALS4 POU2AF1 UQCRQ CD59 PLA2G7 S100P SH3GLB2 CDH2
PYGB CBS NDRG2 IRS2 LOXL2 ZBTB38 YIPF6 KRT8 GRN SLC1A1 CYB5R2 IFI6 ALCAM F5 RASSF2 BEX1 PLBD1 THBS2 PROM1 FTH1 CMPK1 HSD11B1 DHRS3 ABLIM1 XAF1
QPCT IFRD2 NKX3-1 PNMA2 FCN1 TLE4 TGM2 TARBP1 CHN2 PEG3 CRAT VNN1 HEXB FOXG1 PPFIBP2 MAGT1 TPBG UBQLN2 MFAP3L DIPK1A LEPR FOXF1 FCGR2A CCR1 MTMR11
TF ATP6V1D BANK1 GABARAPL1 BLNK ETNPPL CYP2E1 CHI3L1 SLC7A7 GABARAPL2 MYBPC1 RAB25 FIS1 HEY1 EHBP1L1 VCL SLC4A4 S100A12 TRIB2 EHF EPS8L2 GPR37 CDK19
